Organism: Homo sapiens
Source: Harmonizome dataset NIBR DRUG-seq U2OS MoA Box Gene Expression Profiles
Set type: drug perturbation
Association: gene-drug perturbation associations by differential expression of gene following drug perturbation
Measurement: gene expression by RNA-seq

Increased expression (2):
- TAF4B (TATA-box binding protein associated factor 4b)
- RPL23 (ribosomal protein L23)

Gene set: AF-92-EP16_0.01uM
Dose=0.01uM, (2S,4R)-N-[(2S)-1-(1,3-benzoxazol-2-yl)-1-oxobutan-2-yl]-4-[(4-bromo-2-fluorophenyl)methoxy]-1-[(2R)-2-(methanesulfonamido)-4-piperidin-4-ylbutanoyl]pyrrolidine-2-carboxamide (Novartis, 25019356)
Link: https://pubchem.ncbi.nlm.nih.gov/compound/25019356
